NVP-BHG712_A498
Homo sapiens, Harmonizome dataset Tahoe Therapeutics Tahoe 100M Perturbation Atlas

NVP-BHG712 perturbation in A498 cell line (Tahoe Therapeutics)

Set type: drug perturbation
Association: gene-drug perturbation associations by differential expression of gene following drug perturbation
Measurement: gene expression by RNA-seq

Increased expression (100):
- IGFBP3 (insulin like growth factor binding protein 3)
- NDRG1 (N-myc downstream regulated 1)
- B2M (beta-2-microglobulin)
- VIM (vimentin)
- FTL (ferritin light chain)
- MYH9 (myosin heavy chain 9)
- NAV2 (neuron navigator 2)
- TMSB10 (thymosin beta 10)
- HSP90B1 (heat shock protein 90 beta family member 1)
- PLEC (plectin)
- KCNMA1 (potassium calcium-activated channel subfamily M alpha 1)
- EEF2 (eukaryotic translation elongation factor 2)
- SPARC (secreted protein acidic and cysteine rich)
- HIVEP2 (HIVEP zinc finger 2)
- MT2A (metallothionein 2A)
- FMNL2 (formin like 2)
- RPL37A (ribosomal protein L37a)
- RPS8 (ribosomal protein S8)
- RPL23 (ribosomal protein L23)
- CALR (calreticulin)
- TPM3 (tropomyosin 3)
- PAX8 (paired box 8)
- HSP90AB1 (heat shock protein 90 alpha family class B member 1)
- TRIO (trio Rho guanine nucleotide exchange factor)
- ABTB2 (ankyrin repeat and BTB domain containing 2)
- HSP90AA1 (heat shock protein 90 alpha family class A member 1)
- SPTBN1 (spectrin beta, non-erythrocytic 1)
- LOC112694756 (uncharaterized LOC112694756)
- PRRC2C (proline rich coiled-coil 2C)
- RPL35A (ribosomal protein L35a)
- SERPINE1 (serpin family E member 1)
- SEPTIN9 (septin 9)
- EIF4H (eukaryotic translation initiation factor 4H)
- RPS4X (ribosomal protein S4 X-linked)
- PPP1R15A (protein phosphatase 1 regulatory subunit 15A)
- CTBP2 (C-terminal binding protein 2)
- RPL34 (ribosomal protein L34)
- IGFN1 (immunoglobulin like and fibronectin type III domain containing 1)
- LMNA (lamin A/C)
- RPS6 (ribosomal protein S6)
- DDIT4 (DNA damage inducible transcript 4)
- RNF213 (ring finger protein 213)
- RPS17 (ribosomal protein S17)
- RPS19 (ribosomal protein S19)
- ABL2 (ABL proto-oncogene 2, non-receptor tyrosine kinase)
- RTN4 (reticulon 4)
- EIF1 (eukaryotic translation initiation factor 1)
- RPS12 (ribosomal protein S12)
- RND3 (Rho family GTPase 3)
- PALM2AKAP2 (PALM2 and AKAP2 fusion)
- SFTPA2 (surfactant protein A2)
- TNIP1 (TNFAIP3 interacting protein 1)
- RPL31 (ribosomal protein L31)
- MSN (moesin)
- RPL37 (ribosomal protein L37)
- OPTN (optineurin)
- MCL1 (MCL1 apoptosis regulator, BCL2 family member)
- NFE2L1 (NFE2 like bZIP transcription factor 1)
- DCBLD2 (discoidin, CUB and LCCL domain containing 2)
- SRRM2 (serine/arginine repetitive matrix 2)
- RPLP1 (ribosomal protein lateral stalk subunit P1)
- RPL12 (ribosomal protein L12)
- ITGA3 (integrin subunit alpha 3)
- RPL3 (ribosomal protein L3)
- TIMP2 (TIMP metallopeptidase inhibitor 2)
- RABGEF1 (RAB guanine nucleotide exchange factor 1)
- VEGFA (vascular endothelial growth factor A)
- RPL7 (ribosomal protein L7)
- UBA6 (ubiquitin like modifier activating enzyme 6)
- CD44 (CD44 molecule (IN blood group))
- ADM (adrenomedullin)
- HLA-A (major histocompatibility complex, class I, A)
- EGFR (epidermal growth factor receptor)
- FLNA (filamin A)
- P4HB (prolyl 4-hydroxylase subunit beta)
- CLIP2 (CAP-Gly domain containing linker protein 2)
- HNRNPA2B1 (heterogeneous nuclear ribonucleoprotein A2/B1)
- RPS20 (ribosomal protein S20)
- CADM1 (cell adhesion molecule 1)
- RPS3 (ribosomal protein S3)
- AHNAK (AHNAK nucleoprotein)
- RPS13 (ribosomal protein S13)
- RPL19 (ribosomal protein L19)
- ADAM9 (ADAM metallopeptidase domain 9)
- PDIA3 (protein disulfide isomerase family A member 3)
- CTSD (cathepsin D)
- FRMD4A (FERM domain containing 4A)
- ANXA2 (annexin A2)
- IFITM3 (interferon induced transmembrane protein 3)
- MAP4K4 (mitogen-activated protein kinase kinase kinase kinase 4)
- ZSWIM6 (zinc finger SWIM-type containing 6)
- ZMIZ1 (zinc finger MIZ-type containing 1)
- APLP2 (amyloid beta precursor like protein 2)
- HERPUD1 (homocysteine inducible ER protein with ubiquitin like domain 1)
- SAMD4A (sterile alpha motif domain containing 4A)
- PTPRJ (protein tyrosine phosphatase receptor type J)
- ANXA5 (annexin A5)
- RACK1 (receptor for activated C kinase 1)
- RPL27 (ribosomal protein L27)
- HNRNPA1 (heterogeneous nuclear ribonucleoprotein A1)

Decreased expression (100):
- ASPH (aspartate beta-hydroxylase)
- GLIS3 (GLIS family zinc finger 3)
- NAMPT (nicotinamide phosphoribosyltransferase)
- TXNRD1 (thioredoxin reductase 1)
- MDM2 (MDM2 proto-oncogene)
- CXCL8 (C-X-C motif chemokine ligand 8)
- TFPI (tissue factor pathway inhibitor)
- SLC7A11 (solute carrier family 7 member 11)
- EHBP1 (EH domain binding protein 1)
- CP (ceruloplasmin)
- PBX1 (PBX homeobox 1)
- STK17A (serine/threonine kinase 17a)
- TGFB2 (transforming growth factor beta 2)
- GCC2 (GRIP and coiled-coil domain containing 2)
- TGFA (transforming growth factor alpha)
- EML4 (EMAP like 4)
- ETV6 (ETS variant transcription factor 6)
- NR3C1 (nuclear receptor subfamily 3 group C member 1)
- ARL6IP1 (ARL6 interacting reticulophagy regulator 1)
- NRP1 (neuropilin 1)
- TSHZ2 (teashirt zinc finger homeobox 2)
- TNS3 (tensin 3)
- RIC8B (RIC8 guanine nucleotide exchange factor B)
- ACSL4 (acyl-CoA synthetase long chain family member 4)
- ITFG1 (integrin alpha FG-GAP repeat containing 1)
- NF1 (neurofibromin 1)
- RAD21 (RAD21 cohesin complex component)
- SCFD2 (sec1 family domain containing 2)
- SBF2 (SET binding factor 2)
- SPIDR (scaffold protein involved in DNA repair)
- P3H2 (prolyl 3-hydroxylase 2)
- GAPDH (glyceraldehyde-3-phosphate dehydrogenase)
- RHEX (regulator of hemoglobinization and erythroid cell expansion)
- ZCCHC7 (zinc finger CCHC-type containing 7)
- ADAM10 (ADAM metallopeptidase domain 10)
- ANLN (anillin, actin binding protein)
- TOP2A (DNA topoisomerase II alpha)
- VPS13B (vacuolar protein sorting 13 homolog B)
- BABAM2 (BRISC and BRCA1 A complex member 2)
- PHF14 (PHD finger protein 14)
- PTGR1 (prostaglandin reductase 1)
- GRIN2B (glutamate ionotropic receptor NMDA type subunit 2B)
- BICC1 (BicC family RNA binding protein 1)
- MAP3K2 (mitogen-activated protein kinase kinase kinase 2)
- MBD5 (methyl-CpG binding domain protein 5)
- IARS1 (isoleucyl-tRNA synthetase 1)
- RRBP1 (ribosome binding protein 1)
- OXR1 (oxidation resistance 1)
- ANAPC5 (anaphase promoting complex subunit 5)
- CDK13 (cyclin dependent kinase 13)
- TMEM263 (transmembrane protein 263)
- FBXL17 (F-box and leucine rich repeat protein 17)
- CSGALNACT1 (chondroitin sulfate N-acetylgalactosaminyltransferase 1)
- UBE2D2 (ubiquitin conjugating enzyme E2 D2)
- AOPEP (aminopeptidase O (putative))
- GDA (guanine deaminase)
- PTH2R (parathyroid hormone 2 receptor)
- PARN (poly(A)-specific ribonuclease)
- GCLM (glutamate-cysteine ligase modifier subunit)
- ASPM (assembly factor for spindle microtubules)
- AGFG1 (ArfGAP with FG repeats 1)
- R3HDM1 (R3H domain containing 1)
- SMYD3 (SET and MYND domain containing 3)
- CMSS1 (cms1 ribosomal small subunit homolog)
- ASH1L (ASH1 like histone lysine methyltransferase)
- PAPSS2 (3'-phosphoadenosine 5'-phosphosulfate synthase 2)
- MON2 (MON2 regulator of endosome-to-Golgi trafficking)
- FUS (FUS DNA/RNA binding protein)
- RIC1 (RIC1 partner of RAB6A GEF complex)
- NRP2 (neuropilin 2)
- SCLT1 (sodium channel and clathrin linker 1)
- DLG1 (discs large MAGUK scaffold protein 1)
- UGGT2 (UDP-glucose glycoprotein glucosyltransferase 2)
- RBM39 (RNA binding motif protein 39)
- ATXN10 (ataxin 10)
- VCAM1 (vascular cell adhesion molecule 1)
- GPAT3 (glycerol-3-phosphate acyltransferase 3)
- KANK1 (KN motif and ankyrin repeat domains 1)
- TTC3 (tetratricopeptide repeat domain 3)
- CADPS2 (calcium dependent secretion activator 2)
- THOC2 (THO complex subunit 2)
- CCDC146 (coiled-coil domain containing 146)
- PTBP3 (polypyrimidine tract binding protein 3)
- LTN1 (listerin E3 ubiquitin protein ligase 1)
- ZBTB20 (zinc finger and BTB domain containing 20)
- GDF15 (growth differentiation factor 15)
- GORASP2 (golgi reassembly stacking protein 2)
- PRRC1 (proline rich coiled-coil 1)
- PREX2 (phosphatidylinositol-3,4,5-trisphosphate dependent Rac exchange factor 2)
- GNA12 (G protein subunit alpha 12)
- RAI14 (retinoic acid induced 14)
- RAD54B (RAD54 homolog B)
- RBBP6 (RB binding protein 6, ubiquitin ligase)
- GOLM2 (golgi membrane protein 2)
- LMAN1 (lectin, mannose binding 1)
- PHKB (phosphorylase kinase regulatory subunit beta)
- ARF1 (ARF GTPase 1)
- MFF (mitochondrial fission factor)
- MYSM1 (Myb like, SWIRM and MPN domains 1)
- ABCA1 (ATP binding cassette subfamily A member 1)
